Organism: Homo sapiens
Source: Harmonizome dataset Tahoe Therapeutics Tahoe 100M Perturbation Atlas
Set type: drug perturbation
Association: gene-drug perturbation associations by differential expression of gene following drug perturbation
Measurement: gene expression by RNA-seq

Increased expression (100):
- HSP90B1 (heat shock protein 90 beta family member 1)
- PDE4D (phosphodiesterase 4D)
- HIVEP2 (HIVEP zinc finger 2)
- PRELID2 (PRELI domain containing 2)
- GBE1 (1,4-alpha-glucan branching enzyme 1)
- IMMP2L (inner mitochondrial membrane peptidase subunit 2)
- FN1 (fibronectin 1)
- MYO1E (myosin IE)
- SND1 (staphylococcal nuclease and tudor domain containing 1)
- MYOF (myoferlin)
- RABGEF1 (RAB guanine nucleotide exchange factor 1)
- SMOC1 (SPARC related modular calcium binding 1)
- PM20D1 (peptidase M20 domain containing 1)
- PPARD (peroxisome proliferator activated receptor delta)
- VEGFA (vascular endothelial growth factor A)
- FNDC3B (fibronectin type III domain containing 3B)
- HNRNPA2B1 (heterogeneous nuclear ribonucleoprotein A2/B1)
- PSD3 (pleckstrin and Sec7 domain containing 3)
- SEC31A (SEC31 homolog A, COPII component)
- BIRC6 (baculoviral IAP repeat containing 6)
- ROBO2 (roundabout guidance receptor 2)
- TAF15 (TATA-box binding protein associated factor 15)
- PLEKHA1 (pleckstrin homology domain containing A1)
- ITPRID2 (ITPR interacting domain containing 2)
- MKLN1 (muskelin 1)
- N4BP2L2 (NEDD4 binding protein 2 like 2)
- VCL (vinculin)
- TRIO (trio Rho guanine nucleotide exchange factor)
- PTGES2 (prostaglandin E synthase 2)
- HIVEP3 (HIVEP zinc finger 3)
- ZSWIM6 (zinc finger SWIM-type containing 6)
- PTK2 (protein tyrosine kinase 2)
- AKAP9 (A-kinase anchoring protein 9)
- PPFIBP1 (PPFIB scaffold protein 1)
- EXT1 (exostosin glycosyltransferase 1)
- AKAP13 (A-kinase anchoring protein 13)
- FAT1 (FAT atypical cadherin 1)
- DCBLD2 (discoidin, CUB and LCCL domain containing 2)
- HSP90AB1 (heat shock protein 90 alpha family class B member 1)
- COPA (coat protein complex I subunit alpha)
- NKD1 (NKD inhibitor of Wnt signaling pathway 1)
- PPP1R15A (protein phosphatase 1 regulatory subunit 15A)
- CDH13 (cadherin 13)
- CRIM1 (cysteine rich transmembrane BMP regulator 1)
- THSD4 (thrombospondin type 1 domain containing 4)
- ANKRD11 (ankyrin repeat domain 11)
- MYH9 (myosin heavy chain 9)
- PDXDC1 (pyridoxal dependent decarboxylase domain containing 1)
- MAP4 (microtubule associated protein 4)
- CUL3 (cullin 3)
- SP100 (SP100 nuclear body protein)
- GRB10 (growth factor receptor bound protein 10)
- PIK3C2A (phosphatidylinositol-4-phosphate 3-kinase catalytic subunit type 2 alpha)
- ELOF1 (elongation factor 1)
- EGLN1 (egl-9 family hypoxia inducible factor 1)
- TM9SF3 (transmembrane 9 superfamily member 3)
- NRIP1 (nuclear receptor interacting protein 1)
- CARD16 (caspase recruitment domain family member 16)
- JAK1 (Janus kinase 1)
- RNF24 (ring finger protein 24)
- ACTN4 (actinin alpha 4)
- CEP192 (centrosomal protein 192)
- MBNL1 (muscleblind like splicing regulator 1)
- AGO3 (argonaute RISC catalytic component 3)
- SMAD2 (SMAD family member 2)
- ATXN1 (ataxin 1)
- LAMA4 (laminin subunit alpha 4)
- HDLBP (high density lipoprotein binding protein)
- ARHGAP26 (Rho GTPase activating protein 26)
- LUC7L3 (LUC7 like 3 pre-mRNA splicing factor)
- ACTN1 (actinin alpha 1)
- RAB2A (RAB2A, member RAS oncogene family)
- KDM4C (lysine demethylase 4C)
- MAGI2 (membrane associated guanylate kinase, WW and PDZ domain containing 2)
- UTRN (utrophin)
- UBR4 (ubiquitin protein ligase E3 component n-recognin 4)
- ZBTB43 (zinc finger and BTB domain containing 43)
- TBL1XR1 (TBL1X/Y related 1)
- KAT6B (lysine acetyltransferase 6B)
- DNAJC3 (DnaJ heat shock protein family (Hsp40) member C3)
- SRRM2 (serine/arginine repetitive matrix 2)
- PGK1 (phosphoglycerate kinase 1)
- UMAD1 (UBAP1-MVB12-associated (UMA) domain containing 1)
- HNRNPA1 (heterogeneous nuclear ribonucleoprotein A1)
- MON2 (MON2 regulator of endosome-to-Golgi trafficking)
- NKTR (natural killer cell triggering receptor)
- FAM193A (family with sequence similarity 193 member A)
- ERC1 (ELKS/RAB6-interacting/CAST family member 1)
- TBC1D22A (TBC1 domain family member 22A)
- PYGL (glycogen phosphorylase L)
- ATP1B3 (ATPase Na+/K+ transporting subunit beta 3)
- EIF3A (eukaryotic translation initiation factor 3 subunit A)
- NCKAP1 (NCK associated protein 1)
- AOPEP (aminopeptidase O (putative))
- SEC63 (SEC63 protein translocation regulator)
- HDAC4 (histone deacetylase 4)
- PJA2 (praja ring finger ubiquitin ligase 2)
- NHS (NHS actin remodeling regulator)
- DST (dystonin)
- KMT2E (lysine methyltransferase 2E (inactive))

Decreased expression (100):
LMO7, ITGA2, TXNRD1, ATOSA, GAPDH, LAMB3, GULP1, MAML3, KATNBL1, BACE2, MACC1, TXNIP, SYNE2, ERO1A, IGF2, FOXP1, CAPN2, SLC12A6, NR3C1, HMGA2, FAM13A, TUSC3, MUC16, BRWD1, STRN3,
MTUS1, STC1, EGFR, ABHD17C, FTL, TJP1, NCOA2, MAN2A1, ACTG1, AHNAK, USP3, SPAG9, BTG1, RUNX1, CCNI, EEPD1, GPCPD1, HERC4, TULP4, LGALS3, RPL31, NT5C2, ARHGAP21, STXBP5, PARD3,
TNPO1, SCD, RBM47, NF1, ABHD3, CUX1, CPEB4, PAFAH1B1, TPT1, OGA, AHNAK2, MYO5C, NEBL, SAMD12, RPS6, PPP2R2C, TCF12, KLF6, CLMP, KCNH8, INPP4B, MINDY2, CDC42BPA, QSOX1, SEMA3A,
MED13, RB1CC1, APBB2, CSNK1A1, GSK3B, SOS1, HSPD1, SPIRE1, ETS2, MDM2, P4HA1, ATP6V0D2, KANSL1, PTPRM, BACH2, SLC20A2, ANXA2, UBAP1, SSH2, SQSTM1, RPL35A, VDAC1, TJP2, ANKRD36C, SMURF1

Gene set: Salicylic acid_NCI-H2122
Salicylic acid perturbation in NCI-H2122 cell line (Tahoe Therapeutics)
